# NPTX2

Organism: Homo sapiens
Source: CM4AI KOLF21J CRISPRi Gene Perturbation Atlas, Harmonizome

Up-regulated genes (210):
CCL19, ERVFRD-1, DRC1, PICK1, CXCL6, GDF6, PLGLB2, AQP7, SOST, KIF19, CRLS1, GNRH2, ZNF705D, EXTL3, AKR7L, SPO11, GBA3, SYT6, ZNF804B, NPY2R, SGCA, PLAC9, LMOD3, PRSS21, LSM14A,
SMIM43, STARD6, NR0B1, GFI1B, VTA1, SELPLG, FAM13A, UCN, VRK3, OR5P3, ASGR2, ABRA, HYAL2, TNFRSF14, CLDN12, GPR61, OR8A1, EBI3, KCNK3, PXDC1, SLC6A2, TBC1D28, ATP13A4, LYAR, SLAMF6,
MS4A5, ENTPD8, R3HDML, KCNA2, MAS1, PARP1, TEX19, TMEM82, EDN3, EXOC1L, SIRPB2, GP1BB, CIMIP2C, AMDHD1, OR10A4, SOAT2, AIPL1, CLEC20A, ZNF662, ABCA13, SIRT5, GPBAR1, CATSPER3, DUOX2, ZNF492,
CIROZ, CCR9, PLCD4, GOLGA6L4, MCF2L, NNMT, ERICH3, CFAP47, UTS2B, GRXCR1, LCP2, NCKAP1L, LRTM3, CYP26B1, APOL6, ANXA2R, CFAP65, ST6GALNAC1, CLDN2, SLC35G5, GOLGA8M, TRIM62, CXCL16, ISG20L2, GYPB,
WNT10B, C2orf66, UBL3, CBX5, TACSTD2, ZBTB42, LCN12, GPR22, SOX18, OIT3, SLC26A9, VSX1, CBLC, PSTK, SCD, ENTPD3, TRAF3, TMPRSS11D, FPR1, HRG, TEKT2, C10orf67, CNGA1, TRIM42, UCP1,
ISM2, SH2D6, NGF, AGXT2, DBX2, PDE7B, OR8D4, RGS9BP, FOXE3, RC3H2, SPAG6, PATE4, FMNL3, PPP1R3G, NLRP8, MYL3, ATP10B, CCNA1, RAET1G, CCER2, TMED7, SPATA22, GOLGA8N, CST9, CNOT10,
CCL27, AGPAT5, ZBTB1, CMTM8, TNIP3, OTOF, AANAT, SLC24A5, PAGE4, ODF1, PAX4, C8orf90, IQCF3, RHCG, TLR1, CLEC19A, EZH1, RHOQ, OLIG3, UGT1A1, SLITRK1, INSRR, KCND3, PPP2R1B, GPR83,
CLEC1A, IRX5, TMPRSS12, PLA2G2C, DMRT1, SIM1, GABRD, DNAJC22, ELOA2, GPR85, TTC24, MT1A, ABCD2, SEMA5A, MAP3K19, KLF5, LYNX1, RAD9B, USP50, ZSCAN4, MSANTD5, FOXG1, PDCL2, CLEC5A, GPR183,
CBLN3, KLF4, NTRK1, LST1, GRAP, C1orf232, TMPRSS13, LRRD1, ARHGEF15, PLA2G5
